Gene set: RFX7
Species: Homo sapiens
Database: Harmonizome dataset CM4AI KOLF21J CRISPRi Gene Perturbation Atlas
Description: regulatory factor X, 7. RFX7 is a member of the regulatory factor X (RFX) family of transcription factors (see RFX1, MIM 600006) (Aftab et al., 2008 [PubMed 18673564]).[supplied by OMIM, Mar 2009] (NCBI Entrez Gene Database, 64864)
Set type: gene perturbation
Association: gene-gene perturbation associations by differential expression of gene A following perturbation of gene B
Measurement: gene expression by RNA-seq

Increased expression (258):
CCR3, IL12B, NLRP4, CPB2, GDPD3, CEACAM8, CD160, SHOX, GATA4, BHLHE22, PRDM6, AGTR1, CYP2A6, THEMIS, CEACAM16, TCAP, ICAM2, CTXND1, ASGR2, H4C14, SGCG, MUC20, IGFBP7, GSTT4, TM4SF19,
PTGS1, NGB, EBI3, CABS1, ELSPBP1, IL5RA, NRAP, DPEP2, HEATR9, BSND, CELF3, VCX2, NR1H4, NANOS3, PRELP, FGL1, DAPP1, CCL3L3, ANGPTL8, FABP12, TMEM89, HK3, B3GNT8, ATOH8, PTGS2,
CLEC14A, SP9, PSCA, UMODL1, GPR183, SLC23A3, SLC39A5, C11orf87, SPRR1B, FAM221B, HAS1, HCRTR2, TMEM71, MROH2B, MAS1, SPMIP1, CLDN16, PNLIPRP2, FRG2C, C1QTNF9B, ADRB3, TREX2, ASB4, GC, SLC22A8,
CSAG2, RAG2, KY, GBP4, CIMIP2C, ZC3H11C, LINC02268, CIMAP1D, SMIM45, SMIM43, CLEC20A, ELOA2, AJM1, SELE, SDR16C5, PRG4, PCDHGC4, CKM, PEX12, IRF8, NKX2-5, FOXD1, TMEM229A, PTTG2, OR2A2,
P2RY2, GJA9, FCER2, C10orf62, MSX1, ASIC3, COX8C, OOSP1, IL1R1, PLB1, OR2L8, SH3TC1, IL6, CCDC92, GOLGA7B, TMEM212, ADGRF5, APOH, GAGE10, HAMP, PLAA, NT5DC4, NXNL1, GP2, AICDA,
SCNN1D, HPX, NUTM2F, LIMS3, TOPAZ1, SIGLEC11, PRSS54, TCF21, FCN1, CIDEA, CDC20B, EFCAB9, SPEF1, BPIFB1, THBD, CHRNA1, ASTL, FAM20B, SLC6A13, KLK4, DRD2, SIDT1, CTXN3, BTNL2, C11orf91,
AQP7, HHATL, CLRN1, CTAGE4, NOX1, KCNV1, EGR2, PSG9, OR5A1, LRRC31, RHOJ, WFDC12, CLEC18A, CD34, SMPD3, BHLHA15, HTR4, PRG2, TMEM52B, PF4V1, LKAAEAR1, NXF2, ANKRD2, TPH1, KCNU1,
FUT3, NMUR2, LY6G6C, CTRB1, OR56B1, SLC17A3, AQP1, KLHDC1, RIIAD1, DKK1, GOLGA8O, SLC22A9, SCIN, GPR179, CTNNA2, CRYZ, GRK7, MBOAT1, GPR20, TSSK6, PLCZ1, GABRG2, ZNF618, CEP70, PLAC9,
ACSS2, TF, SEMA3A, MPPED2, UBA1, OR2A12, C7orf57, PGM5, PRAP1, CLCNKA, GZMM, ZNF512B, SLC9A7, SLC20A2, ZBTB7C, INTS6, MAGEL2, GTF2H2, COPS4, EXPH5, MBOAT7, MPP4, IPO5, SPP1, TMEM45B,
TXLNB, ZNF576, PITPNM2, CDCA2, C18orf32, LACC1, P3H3, FBLIM1, NAXD, C10orf95, MMAA, CDKL4, CMKLR2, MARCHF9, SSC4D, LIN7A, BLTP3B, RYBP, ADM5, ERRFI1, GTF3C2, FURIN, MMP16, FERRY3, KDM5B,
RIMS1, SLC39A7, DOCK3, AP5M1, CHRM2, RDH11, HERC6, PTPRA

Decreased expression (140):
TSGA10IP, CCND1, F2RL2, TLR2, NFIC, ABCC9, SRL, SYCP2, ADRA1B, DYDC1, RFX7, METRNL, NACA2, DCAF10, ASCL3, NPC1L1, CRYGN, SP100, SSX1, OPRL1, BTLA, PRRT1, DYNAP, TMPPE, PLA2G2C,
ADCY4, PHF24, SPACA9, SERTM2, UPK1B, H3C13, HPS3, DAW1, KCNN1, ANKRD42-DT, KISS1, APOBEC3G, CD53, RHCG, ALX1, DHX38, ZNF181, SEH1L, TP53RK, SGIP1, GALR1, BIRC5, MAP6D1, DKK2, AHRR,
SLC8A3, ANXA5, RPL13, RPL3, PTP4A2, CCNP, NSMCE2, RPLP0, RPSA, AKAP3, ZNF528, TSG101, PCCA, ZNF30, KRT8, PM20D1, TMEM54, MYO3B, BCKDK, PSMB3, PASK, HTR1A, CDC73, ADAMTS4, RPA3,
ZNF182, RNPEP, DUSP6, SLC7A7, DNAJB14, MAPKAPK2, FAM89A, MSS51, ZNF449, TSPAN12, STX4, SUCLG1, ENPP5, ETFA, ECD, NUP155, C9orf78, CEP162, WDFY2, PLEKHA5, NTRK3, PIM3, MDP1, SRSF10, RWDD1,
NME1, RAB5IF, CHST7, PRDM14, RBIS, COL6A2, EEIG2, PPEF1, PARP4, SMPD4, RPS7, FAM78A, PTGR3, BABAM2, ZNF224, BCL2L11, CYB5D2, PPIP5K1, IKZF3, ZBED3, TROAP, CCND2, MAMDC2, ODF2L, KCNIP2,
MZT2B, SMS, MLLT11, ZNF75A, RAB25, TAGLN2, CIAO1, U2AF2, DRAXIN, SSBP1, SLC14A2, FAM222A, H4C11, BMP8A, OR1F1
